Organism: Homo sapiens
Source: Harmonizome dataset LINCS L1000 CMAP Signatures of Differentially Expressed Genes for Small Molecules
Set type: small molecule perturbation
Association: gene-small molecule associations by differential expression of gene following small molecule perturbation
Measurement: gene expression by L1000 assay

Increased expression (88):
PLA2G4A PXDN IFNAR1 TFAP2C SPRED2 RAD21 ARMCX2 PMM2 MEST NPIPB3 RCBTB2 PLEKHM1 GNA15 CD74 TUBB6 CXCL10 NCF2 LPAR6 XIST VEGFA IL1RN SOX17 DENND1B GRB7 BCL11A
PAFAH1B1 GMPR TNFRSF21 PACSIN3 NVL PTN MEIS2 HLA-B FLT1 LAMP3 VPS72 PTP4A3 TESK1 RAB27A IFI16 IGFBP2 LDOC1 COG7 DNMT3A SDC1 ZFP36L2 CCDC86 VLDLR SHB LSR
BPHL CHI3L1 SCGB2A1 MEIS1 ADGRG1 RGCC CDH3 CA2 DLK1 BAX NR1H2 ZNF395 CD300A CXCR4 LY6E SCGB1D2 HLA-DQA1 NEB KCNJ2 MDK MYBL1 PSMB9 DNAJA3 CD9 PROM1
TLK2 LYN HLA-F PIK3CA TNFSF10 PRUNE2 EXT1 RGS1 VTCN1 TNFSF4 SPON2 TPM4 SNCA

Decreased expression (70):
STOM, COMP, TFF3, CRISPLD2, PURA, GOLGA8A, FKBP14, NFIB, SLC27A2, ADD3, RCAN1, MGP, CXCL12, ALDH1A3, ACOT9, DKK1, TCN1, 1060P11.3, PLS3, IL6ST, HMGCR, CXCL14, RPS11, ADH5, CALM1,
CYP1B1, PCOLCE2, LAMA2, CSGALNACT1, AKAP12, DDAH1, SACS, RPS27L, SFN, DACH1, CXCL8, ZCCHC24, S100A10, TYMS, PIK3R1, HOXC6, ZEB2, TSPYL1, TXNDC9, ACSL1, TOB1, FKBP5, TNC, CDH2, EGR3,
TFF1, IDI1, TSPAN8, PCYOX1L, PTGES, RARRES1, YWHAB, PCNA, CST3, PDCD4, TMX4, SPINK1, TGFBR2, MAF, NR2F2, MPO, PCLAF, GMDS, HMGCS1, CPS1

Set: BRD-A20243730_Danazol_HA1E_24.0_h_10.0_um
